NFKB1 ACTIVATION HUMAN GSE20736 CREEDSID GENE 2522 UP
Homo sapiens, ChEA3 benchmark signatures

Content: genes that go up after a single transcription factor is knocked out, knocked down or overexpressed (GEO study)

Genes (268):
MYOF, HRCT1, VDR, S100A2, PRICKLE1, SLC35F2, RRAS2, ITGBL1, MYL9, DOK7, RAB27B, SEMA3C, ABTB3, LINC00472, ASB9, CCL2, DKK1, CAV1, PRSS23, NT5E, EPHA2, CLDN1, FOSL1, SYNC, IRS1,
RBM24, SRPX, CLMP, STAC, ALPK2, HPCAL1, RASSF3, POPDC3, BFSP1, SPDL1, SPANXA1, TRIP13, BNC2, TFPI2, COL1A1, UGCG, COL6A3, PLAU, PLS1, PAPPA, TGFBI, SPHK1, CTSC, F2RL1, PLP2,
ELOVL7, NFE2L3, SYTL5, EPB41L3, HHIPL2, ANLN, COTL1, APOBEC3C, THBS1, FLNB, LINC00973, SLC7A5, EGLN3, ADM, IL6, FHOD1, ANK1, NTN4, BDNF, TPM1, CTHRC1, MET, CXCL8, ADAMTSL1, CNN2,
PDGFD, KRT80, PLAUR, ADORA2B, SNAI1, DHRS3, S100A3, SPOCD1, ECM1, MYH9, FOXF1, SCG5, TK1, OLFML3, FGF13, GPX3, AXL, DSG2, COL18A1, MICAL2, MMP7, IL1R1, RAMP1, ABCC3, TUBA4A,
IL7R, CCND1, IGFBP6, CCL26, CAVIN1, PLPP4, POPDC1, ERRFI1, WNT5B, SMAD7, GBP3, RIPOR2, ANXA2P2, GULP1, PROCR, CRIM1, SHB, CLDN11, APOBEC3B, OLFML1, LIF, FBN1, MFAP5, NCEH1, PRRG1,
LOXL1, NRG1, MT1HL1, CRYAB, IL1B, INHBA, SMAD6, MEGF6, PMEPA1, CEP55, PTGES, CYP1B1, GPX8, TUFT1, GLIPR1, STX1A, LOX, LURAP1L, KCTD9, HLF, ST8SIA2, IL13RA2, CCN2, CACNA2D3, PMAIP1,
GPAT3, LYPD1, EDN1, PTHLH, SVIL, STEAP1, SEMA3A, BIRC3, SQOR, DACT1, MALT1, DLX2, SLC16A9, CHST1, GPRC5A, CYB5R2, CRYBG1, COL5A2, NAV3, ST6GALNAC2, CXCL14, MIR22HG, FBXO32, CAV2, ATOH8,
NNMT, SAMD11, DRAXIN, SMCO4, FOSL2, LANCL3, SERPINE1, SLC22A4, ELF4, MMP3, ID1, ANKS1B, GCHFR, AHNAK2, CENPW, KCNN4, MT2A, PLXDC2, IGFBP7, WNT5A, SP6, NABP1, SERTAD2, SLC9A7, NEXN,
UAP1, HEG1, PAK6, ID3, MT1H, VASN, SH2B3, CD70, BAMBI, ANXA2P1, TMEM45A, CTNNAL1, SMAGP, MIR31HG, RRAS, ITGA4, FHL2, DOCK5, ELL2, AKR1B10, F13A1, NDN, AMOTL2, HSPB8, MT1X,
NECTIN3, CDC42EP1, EVA1A, IL11, CARD16, CSTA, AOX1, COL15A1, TGFBR2, LRIG3, SERTAD4-AS1, SNAI2, ALDH1A3, PENK, COL1A2, ITGA3, NF2, AMIGO2, FXYD5, MICALL1, TFAP2C, COL11A1, CFI, NOG, CLCF1,
RGS4, PLK2, KIT, TNFRSF12A, LOXL1-AS1, LSR, HOMER2, NACC2, TAGLN, ANXA3, AGAP2-AS1, IRX1, TENM2, GFRA1, ITGA5, SMAD3, GPC4, DUSP23
